Gene list: BRD-K65503129_-666_A375_6.0_h_10.0_um
Species: Homo sapiens
Database: Harmonizome dataset LINCS L1000 CMAP Signatures of Differentially Expressed Genes for Small Molecules
Set type: small molecule perturbation
Association: gene-small molecule associations by differential expression of gene following small molecule perturbation
Measurement: gene expression by L1000 assay

Increased expression (11):
1060P11.3, BAG3, BHLHE41, DNAJB1, FTH1, HMOX1, HSPA6, HSPB1, KCTD12, RGS2, SERPINH1

Decreased expression (5):
- ACSL1 (acyl-CoA synthetase long chain family member 1)
- CCNB2 (cyclin B2)
- CEMIP2 (cell migration inducing hyaluronidase 2)
- IER3 (immediate early response 3)
- TIPARP (TCDD inducible poly(ADP-ribose) polymerase)
